NMUR2 knockdown 96h HCC515
Homo sapiens, Enrichr library L1000 Kinase and GPCR Perturbations

Set type: genes differentially expressed after knockdown, knockout, mutation or overexpression of the named gene
Resource: https://clue.io/

Up-regulated or higher (300):
ABCA6 ABCB8 ACLY ACOT13 ACTG1 AFDN ALDOAP2 ALLC ALOX5 ANAPC13 ANKRD1 AP3D1 ARL3 ARSD ASIC3 ASMT ASNS ATP4A ATP5F1A BECN1 BLVRA BOLA1 BRIX1 BST2 BTK
BTN2A2 BTN3A2 BTRC C11ORF48 CABP2 CABYR CALM2 CBARP CCL25 CCNE2 CCNL2 CCR10 CDKL2 CDKN2D CENPE CENPO CEP57 CFAP70 CHUK CLN6 COBLL1 COQ7 CRYAB CRYBA2 CSNK1G1
CTLA4 CUX2 CXCR4 DAB1 DALRD3 DHODH DICER1 DNAAF1 DNAJC24 DOCK9 DRC4 DSG2 DSN1 DTNB DYM DYRK1A EEF1A1 EFR3B EI24 EID1 ELOVL6 ELP6 EPB41L5 EPHA3 ERCC3
ERO1A ESRRB EVI2A F5 F9 FAIM FAM124B FAM162A FAM3A FAM86B1 FBXW2 FDFT1 FGD2 FGF13 FKBP1A FNDC4 FOCAD FOLH1 FRYL FUT7 GATD3 GNL3LP1 GOLGA8H GP9 GPATCH4
GPR4 GPRIN2 GPS1 GRTP1 GSPT1 GTF2H3 H1-1 H2AC18 HARS2 HLA-DMA HMGB1 HNRNPM HOXD10 HOXD9 HR HSBP1 HTR1E ICA1 IKBKG IL12A IL21 IL33R IL9R INPP5J IRX5
ITGA1 KCNA6 KCNC4 KCNH1 KCNK1 KCNK3 KCNQ1DN KIAA0319 KIDINS220 KIF3C KLK15 KPTN LAMTOR5 LCMT1 LCMT2 LFNG LHX5 LOC100134713 LRP6 LRRC36 LSM14B LTC4S LYZL6 MAIP1 MAL
MAP3K13 MAP3K7 MAPK8IP1 MATN4 MBD1 MEF2A MGA MIA3 MIP MLNR MMP7 MRPL3 MRPS28 MTHFS MTMR8 NBAS NFKB2 NKX2-8 NKX6-1 NOP56 NPAS1 NPY5R NPY6RP NTHL1 NUCB2
NUDT6 OR10C1 OR3A3 ORC4 OSM OTOF PARD6A PART1 PDP1 PEMT PFKFB2 PGM3 PHLDA3 PIK3C2G PIK3C3 PLA2G2D PLAC8 PLEKHH3 POLL POLR2B PPARD PPP1R2C PPP2CB PPP2R5B PPY2P
PRDM10 PRR11 PSMC6 PTEN PUM3 PVT1 QTGAL RAD17 RALGAPB RAP2A RASAL2 RASGRF1 RASGRP2 RBMS3 RBP4 RDH11 RIGI RMDN3 RNASEH2A RNASEH2B ROR1 RPA3 RPL13P5 RPL15 RPL9
RPLP0 RPS10 RPS12 RPS18 RPS2 RPS24 RPS3A RRAD RRS1 RTF1 RUFY3 SACK1E SAFB SCNN1B SCRN3 SDHD SDS SEC14L1 SEM1 SEMA3B SLC12A3 SLC15A3 SLC18A2 SLC25A28 SLC5A7
SLC7A2 SLC7A7 SMARCA4 SMG8 SNU13 SOBP SOS1 STAC STK4 STRA13 STX7 SURF2 SYPL1 TADA2A TAF7 TAF9B TASOR2 TBL1Y TCOF1 TFDP1 TGDS TIE1 TIMM8B TMCO1 TMPRSS5
TNXB TP73 TPT1 TRADD TRIP13 TTLL5 TUBG2 TXNL1 UBC UFL1 UNC119 UNC13B USP11 USP34 USP9X WDR83OS WNT1 WNT8B WTAP ZC3H7A ZIC4 ZNF177 ZNF208 ZNHIT2 ZPR1P1

Down-regulated or lower (300):
HSP90B1 RYR3 POU6F1 TDRD1 GRIK1 PP14571 THPO HTR7 INTS11 AKAP5 RAB6A ZFYVE9 CPSF4 NBN PRPF18 CR1 KCND3 ZNF79 MYRF PAX3 MS4A5 RS1 ADAM22 COL5A3 PAWR
TRAF6 ZNF225 PPARA INSRR BORCS8 FAABTP STC2 DGKG ZNF80 PPP1R10 GFM1 CSN2 GRK3 HABP4 SSX2IP MYH15 THEM6 TRIT1 TP53BP2 SIRT2 C1QL1 GNG12 GRIK2 CDK12 ZNF3
UGT2B15 ZBTB6 UBIAD1 HACD3 GLE1 RCE1 KCNIP1 COL19A1 ZNF35 CCT8 ST8SIA2 TWF1 ZWILCH NDE1 HAUS4 RRP8 CDH9 AMH CEMP1 SLCO1A2 USP6NL PIK3R5 ANKRD36BP2 QPCTL IRF3
LPCAT3 GRAP FLJ20712 ATP7B RAB7A RETREG1 HNRNPH2 SLC35E2B WBP11 PNP IFNA4 BRWD1 RBM48 PITPNM3 HCRTR1 R3HCC1L SIRT4 TAS2R9 SLC44A1 CYP7B1 HMGXB3 OSBP ARC LRAT FUT9
ASPSCR1 IL19 SLIT3 ELOA2 PCDHGA11 ADAM3A G6PC1 FCN2 S100A5 WSB1 ACRV1 AGPAT3 HDAC4 RPL19 CILK1 CAPN10 MTERF1 SDC2 EPB41L1 RPL32 GRM7 KDM4A TWSG1 ANXA11 SORT1
CD247 SMPD2 POU3F1 TCP10L3 HAUS3 LOC157562 KIAA1614 SP3P YWHAE HSPA1L LILRB4 TPBG CCHCR1 AGO2 CCNT1 SLC23A2 ASB7 TLX2 MLLT10 NDST4 DYRK2 CNKSR2 BCL2L13 POU1F1 IMPG1
ASIC1 INSL6 GTPBP10 DDAH1 HTRA1 BRAF NCBP1 IAPP LIN7A FBP2 CCDC88C PTPN9 LPAL2 CCNB1 NAA15 OPRL1 ADAM9 GPR85 ABCA1 SHB AGGF1 CSRNP2 ZNF41 TARBP2 STAMBPL1
CHML TRMT9B ZNF440 CSNK2A2 PPP4R4 ADAM18 EXT2 BTF3P11 CETP CHKA TFCP2L1 B9D2 PPP1R37 FUBP1 CCL1 MRPL2 C1QTNF3 ZNF692 GEMIN4 NEUROG2 GSN-AS1 ZFP36L1 FGF22 OR7E24 MTFR1
CHRNA4 ZBTB33 PRR16 MLLT1 GSG1 HRK CADM3 ABHD8 UGT2A3 ICE1 TMED7 CNOT8 G6PC2 SLC16A3 EDRF1 PSG11 PSMD4 MAGEC3 XYLB TRAIP NEK2 GAS7 NDUFA9 IL9 DDX41
ARID5A CDH12 RBMY2FP DIAPH2-AS1 TTLL4 GRK4 ENPP1 DCAF11 TNFRSF21 LAMB4 RAD54L2 YPEL1 RHAG RPE65 WRNIP1 CDC14B OPN1SW PKD2L2 PXMP4 CDH7 KCNB1 CRLF2 ZNF614 OR3A1 CRY2
ZNF180 PILRA KIF1C FEM1C PGM1 SMG9 RSRC1 GMEB1 GDF11 RIPK4 GABRA3 PHF10 NXT2 SCNN1D CHRNE SOX3 NCLN CDK6 CCAR2 LPA BPNT1 CD5L SLC38A12 RAPSN AQP4
MTMR1 ZNF473 GORASP2 MATN1 RPL39L NSD3 EPHA5 ADRA1D RBM4B SPIN2A ADRA1A PDS5B RCC1L FBXO24 PLEKHA5 ARID4B PRDM9 PEX14 IDUA SIM1 PLEKHM2 RRAGB MYO7B STK17A STXBP6
